# PITPNM2

Organism: Homo sapiens
Source: Harmonizome dataset LINCS L1000 CMAP CRISPR Knockout Consensus Signatures
Set type: gene perturbation
Association: gene-gene associations by differential expression of gene A following perturbation of gene B
Measurement: gene expression by L1000 assay

phosphatidylinositol transfer protein, membrane-associated 2. PITPNM2 belongs to a family of membrane-associated phosphatidylinositol transfer domain-containing proteins that share homology with the Drosophila retinal degeneration B (rdgB) protein (Ocaka et al., 2005 [PubMed 15627748]).[supplied by OMIM, Mar 2008] (NCBI Entrez Gene Database, 57605)

Increased expression (249):
LTF SELENOP MAGEA3 PAK1 EREG SLC16A1 CHI3L1 CAV2 PLPP3 GLUL GABRP GJA1 POSTN STEAP1 AKR1C3 FGG SERPINA1 GPR37 SPTSSA CXCL13 SIRT3 MYBPC1 CHI3L2 CA2 ANXA3
FOXG1 CCK GRIA2 CEACAM8 CSRP3 ADORA2B HNMT ENC1 COL4A5 GOLM1 PDP1 MET CD59 ORM1 EFHC2 CAV1 DPYD MMP12 CLEC7A DPY19L2P2 MGAM LYPLA1 HP RELB PRKAR2B
CD40 RGCC AKR1C2 PLBD1 NTS ANPEP GCLC SLC15A2 CNTNAP2 AQP4 TMEM158 BTBD3 GFAP ZNF589 UAP1 CSTA CHST2 CP NUSAP1 VEGFA FGA CYCS LTBP1 YWHAH SCGB1A1
CPD MSMB ANXA1 MAGEA12 NAMPT IPO5 TMEM106B PCNA PLCB1 IGSF6 RCN2 CHP1 CES1 RPRD1A SOD2 RDX NLRP2 SMIM8 SPA17 ADH5 TPD52L1 PLS1 MMP8 DRC9 PDSS1
ENPP2 TM6SF1 DEFA4 LRP12 MED22 NQO1 TNFAIP6 S100A9 ATG5 MRPL19 TMEM135 CLDND1 STC2 BAG2 FGB AKR1C1 COMMD10 ITIH2 CLEC4A FAM3C CNTN1 APOB RANBP1 SDHAF3 ITGAM
CA11 PAGE4 NIPSNAP2 NDP CPA3 MRTFB UPK1B TMEM231 CTNNA2 HOXB2 EPHX1 SLC14A1 MS4A3 NMD3 GET1 C1QA CCNA2 DAZAP2 TUBB2A TRIM13 DMXL2 TLR4 RGS10 FCER1A TSPAN5
ALOX5 ALDH2 FPR1 MARCHF1 SFTPB PSD3 GABRA1 STAM GNA13 ABI1 NPTN RSL24D1 ARMC1 E2F5 TGIF1 CCL18 C5AR1 TMEM126B HMBS RIMS3 HIPK3 MNDA IKZF1 ATP1A2 MAD2L1
SCAMP1 PRKAG2 RUBCNL MNAT1 TWSG1 PAQR3 CLNS1A CKS1B POLE2 ME2 CYB5R4 CHN1 DCK NDFIP1 SERPINB8 EFEMP1 TLR1 GABRA5 SRPK2 NIBAN1 PTPN22 TMEM14A STXBP6 LY6H GABBR1
FABP7 PLAUR PSRC1 COL1A2 ELOVL5 CETN2 F5 IRAK3 MAGEA4 KRT6A PSTPIP2 ALDH3A2 CNN3 NDUFV2 CDK14 ADAMTS5 P2RY13 CST3 NIT1 NDUFB5 CIAO3 ALDH3A1 EXOC5 AKAP7 HPGD
LMO3 PPP3CB PDGFC POPDC3 GCA RAB27A TRAPPC13 CPPED1 KPNA4 NUDT11 SRP9 IDH3A CDH18 EAPP NCF2 ADCY2 KRAS ECHDC1 MICAL2 PDE4A S100P SCP2 ABCC3 ANP32A

Decreased expression (250):
CXCL14, PROM1, IFI6, MX1, STK10, ISG15, AQP3, IFIT1, PDZK1IP1, HERC5, IFI27, DEGS1, TGFBR3, FABP4, DNAJC12, LAMP5, CRYAB, NVL, ADGRG6, HOPX, IFI44L, GOLGA8H, IRF7, BST2, PDGFRL,
SP110, CASP10, SCUBE2, ADIRF, SEMA5A, ASS1, TENT5A, PDCD4, TTC39A, PLAAT3, CXCL12, AQP1, MX2, OAS3, GPX3, AEBP1, GREM1, GNG11, QPRT, PRUNE2, RBPMS, ECM1, RSAD2, IFIT3, KLK10,
LY6E, DPEP1, IFITM1, NID2, TSPAN13, COL14A1, SCGB2A2, PDGFRA, HOXC6, INSM1, THBS2, REG1B, MAP4K4, DCN, FILIP1L, ABCB1, CDKN1A, CTSA, TFF1, COMP, ADGRF5, ATP10B, DDB2, SLC1A1, CD93,
HERC6, ADAMTS1, BMP6, ATP9A, AKAP12, PTPN13, IFIH1, CYBA, EHD3, PLAT, IFI44, ARHGAP29, CENPE, NKG7, VAMP8, UFM1, NPTX2, BHLHE41, ADCY9, MAP7, SPINK2, OAS1, SDC1, L1CAM, MATN2,
CRABP2, HSPB8, PDLIM2, DACH1, BAMBI, TFPI2, PAPSS2, MGP, NDRG1, ABCA8, SOWAHC, SLC75A1, LAMP1, RGS5, ESR1, JUP, OASL, DDX60, MXRA5, MCAM, PCK1, LMO2, ERG, PTCH1, SFRP4,
FRZB, RET, LUM, PDLIM3, PDZRN3, TXLNA, LIPG, ATF3, JCHAIN, LSM5, MBL2, COL16A1, GRN, LPIN1, RIGI, AKAP8, HMGCS1, STAP2, GLYAT, KANK1, TRIM14, EMP2, REEP1, MGLL, LIMCH1,
CRIP1, MICAL1, GATA6, ENO3, LMCD1, FKBP11, TYRP1, EMILIN1, SFXN3, EPHB3, PCSK1N, DUSP5, FGFR1, KLC1, MMP7, IL6R, HOXD1, PDE10A, PCK2, LAMB1, C1R, ZW10, C7, LTBP2, APOD,
JUND, CRYBG1, FCGBP, CLTB, PHTF2, LCP1, DDIT4, AMDHD2, FABP1, MYH11, ARHGEF10, LGALS1, P4HB, IRAK1, ST3GAL1, SEC61A1, TCIM, S100A11, PCSK1, CD320, SCRIB, SLURP1, CGA, RPS27L, TBX3,
REG1A, KLF6, SPON2, HSPA2, SRGAP3, NPR1, PLA2G2A, KLK11, FBLN5, GARRE1, TSLIG3A, ATP10A, INAVA, MFAP4, KRT20, PIEZO1, COL9A3, CRIP2, MMP3, PTK6, BCHE, TRIM8, COBLL1, MYH10, ELF4,
CDH6, EIF5A, PDE1A, GBA3, PIEZO2, PRSS3, MALT1, PLIN2, ARMCX6, WDR26, NAV2, SYNPO, SPOCK2, SCNN1B, CTSW, CHST15, GDF15, TGM1, SST, ZCCHC24, EFNA1, EEF1D, GAS6, SLIT1, NUP210

Link: https://ncbi.nlm.nih.gov/gene/57605
